Set: AB-00-HA50_0.01uM
Species: Homo sapiens
Database: Harmonizome dataset NIBR DRUG-seq U2OS MoA Box Gene Expression Profiles
Description: Dose=0.01uM (Novartis)
Set type: drug perturbation
Association: gene-drug perturbation associations by differential expression of gene following drug perturbation
Measurement: gene expression by RNA-seq

Increased expression (3):
FBXW5, VIM, THOC6

Decreased expression (1):
- RAD23B (RAD23 nucleotide excision repair protein B)
